# Lenalidomide (hemihydrate)_PANC-1

Organism: Homo sapiens
Source: Harmonizome dataset Tahoe Therapeutics Tahoe 100M Perturbation Atlas
Set type: drug perturbation
Association: gene-drug perturbation associations by differential expression of gene following drug perturbation
Measurement: gene expression by RNA-seq

Lenalidomide (hemihydrate) perturbation in PANC-1 cell line (Tahoe Therapeutics)

Increased expression (100):
RPS16, HERC4, INTS6, RPL35A, PITPNC1, ZCCHC7, WSB1, RPLP1, HSPD1, EIF4G3, CDK13, RPS6, FBXO11, RPL37A, CTBP2, GNB1, FNDC3B, ZNF638, NUP98, SQSTM1, NPAS2, SIK3, UBAP2, VIM, RPS8,
UPP1, FBXO17, ANKRD11, HSPA5, EIF1, TTC3, ELL2, NUFIP2, BPTF, PTK2, SEPTIN7, FTL, MTHFD1L, PDIA3, KPNB1, ZFAND3, HSP90B1, IGF2BP2, HNRNPU, BICD1, ZBTB20, RAD51B, UBE2R2, EIF5B, RPS29,
FTH1, EIF2S2, PMEPA1, RPS20, AGO3, LRRFIP1, ZSWIM6, ZNF780B, FOXO3, ATP1B3, CUX1, BIRC3, WWTR1, PGK1, ARIH1, RABGEF1, IARS1, CTNNA1, LARS1, LRCH3, GRB10, RPL31, SLC7A11, ATF6, THOC2,
SUPT3H, BMPR2, SMURF1, HMGA2, NRDC, PTP4A2, CD55, SATB2, PHF14, SUPT5H, N4BP2L2, STXBP5, ZNF146, CDC42BPA, SLC39A11, ARID1B, MED13, TAX1BP1, TBCA, SLC4A7, LRBA, RNF216, HM13, RAB2A, TBC1D22A

Decreased expression (100):
GAPDH, ERRFI1, EGR1, CD44, ACTN4, ANLN, FOSL1, ITGB1, EIF4G2, NUCKS1, MYH9, BIRC2, TMEM123, AKAP12, VMP1, SMAD3, TM4SF1, LDHA, HNRNPA2B1, CENPF, SPATS2L, AP2B1, SDK1, CALM2, ZNF292,
IPO7, TMSB10, GCNT2, UBC, ANXA2, TOP2A, MCTP1, RPS2, YBX1, MYBL1, TXNRD1, CD59, CCNL1, HSP90AB1, ASPH, ACTG1, MT2A, PFN1, SNX14, RBM3, KLF6, RTN4, ARRDC3, ADGRG6, POTEF,
ARL6IP1, ICAM1, UAP1, EIF3K, CKAP5, YBX3, MYOF, MCL1, BRWD3, RLIM, ARHGAP29, GOLT1A, PERP, RPL32, SMG1, GARS1, DNMBP, EIF4A1, CNBP, TPX2, ZNF217, TRA2B, CD164, MKI67, NUP58,
CD109, SBF2, TSC22D2, BCLAF1, SPTBN1, YWHAZ, CD47, TPI1, S100A10, ITGA2, NOP58, S100A6, NFKBIZ, NPM1, CAPRIN1, CAV1, AHNAK2, MED13L, CALR, SP3, POLR2A, CUL4B, PPP3CA, LAMP2, SLC25A5
